Organism: Homo sapiens
Source: BioGRID ORCS
Library: Human CRISPR Library v.1.1 (CRISPRn, knockout, Cas9)
Format: Pool, negative selection
Genes scored: 17995
Analysis: BAGEL
Hit criterion: Score.1 (Bayes Factor) > 0.0
Study: Behan FM (2019), PMID 30971826

Hits (1333):
USP17L5, UBL5, UBE2I, TOP2A, THOC2, SRP54, SRP19, SPC25, SPC24, SNRPE, SNRPD3, SNRNP200, SMC4, SF3B5, SF3B3, RPS28, RPS23, RPS19, RPS15A, RPS15, RPS12, RPL8, RPL6, RPL5, RPL34,
RPL31, RPL30, RPL3, RPL26, RPL21, RPL18A, RPL17, RPL15, RPL13, RGPD6, RAN, PUF60, PSMD12, PSMD11, PSMA6, PSMA3, PSMA1, PRPF38A, PRPF19, POLR2B, PLK1, PHB2, PHB1, PCNA, PAFAH1B1,
LTO1, SNU13, MAD2L1, LCE1E, KIF23, KIF11, HSPA9, HSPA8, H2BC9, GYPE, GTF2B, GINS2, FAM86B1, DTL, DHFR, DHDDS, DARS1, CDC7, CDC27, CCNK, BCL2L2-PABPN1, BCL2L1, AURKB, ATP6V0C, ARCN1,
ABCE1, NDUFC2-KCTD14, BIRC5, DONSON, POLR2A, PSMB6, GRB2, PDPK1, RPS8, SEC61A1, LRR1, DHX9, SF3B6, KLF5, RPL23, XAB2, GTPBP4, RPS11, PTPN11, SMU1, POLR2F, UBA52, RPA3, UBE2D3, EIF4A3,
WDR33, ESPL1, GPN2, SRSF1, BANF1, POLR1F, SNRPD1, POLR2G, ARL2, NEDD8, RPA1, MFAP1, RPS7, SF1, GINS1, DYNC1I2, H2BC4, VPS4B, SNRPA1, POLR2C, SNRPF, COPB1, PRELID1, TICRR, YRDC,
DYNLRB1, RPL11, HINFP, CPSF3, ANAPC10, RPL37A, SF3A3, CCT3, ATP6V0D1, ORC6, SKP1, CTDP1, RPL19, KRTAP5-10, DTYMK, NCAPD2, FAU, PHF5A, CDK1, MAT2A, YARS1, RRM1, RBM14, NARS1, PSMB3,
MCM7, ATP6V1A, RPS20, MAGOH, RPS3, CDC23, RPL7, SARS1, HMGCS1, PLK4, POLR2H, SDAD1, RPS29, IPO13, CCT6A, PPP1R12A, SBDS, EIF3B, SNAP23, COPB2, NCAPG, ZCCHC9, NAA50, LSM3, HNRNPK,
RHEB, KIF18A, DNM2, RPAP1, PRELID3B, NUP160, NAMPT, EIF1AX, POLR2D, RBX1, TRAPPC3, RPLP1, TMED10, GMPS, CENPM, MAK16, RBMX, NSA2, ARIH1, RPS18, NUP93, MED11, TBC1D3F, SNRPG, ERH,
WEE1, SKAP2, INTS9, RPL32, CSE1L, IARS1, H3C14, CCND1, LRRC37A3, SRBD1, TOP3A, COPS5, CDC16, CLP1, MCM2, CHEK1, H2BC3, GINS4, CKAP5, EIF2B3, VPS25, VCP, ECD, PSMB4, PPP2CA,
TANGO6, PSMB2, PPIAL4G, RPLP2, RBBP4, LSM5, COPS2, ATP2A2, ACTR2, CARS1, SCAP, TPX2, YBX1, TINF2, PDCL2, DDX56, RANGAP1, RPA2, GSPT1, GTF2E2, USP39, RPL36, PRPF31, NPAT, INCENP,
PSMA2, SKIC8, LSM7, MED6, CDC45, SEM1, HJURP, ALYREF, TUBG1, RRN3, TSR2, SDE2, COPG1, GTF2A2, PRC1, INTS6, SUPT16H, NUDT21, TUBGCP4, NPIPA5, DEFB114, SS18L2, NUS1, COPA, MED14,
KRAS, LSM4, POLD1, POLR2K, TUBB, RSL24D1, PHAX, H2BC7, NSF, H2AC14, SLU7, CCT2, ERCC3, STX4, CDT1, CRNKL1, PSMC4, RPL36A, PSMD14, EIF3A, NCBP1, CCT4, GTF2H3, SDHC, TADA2B,
RUVBL2, CDK11A, DUT, INTS11, RBM22, SRSF3, CDC20, EIF3F, RPS21, MARS1, PSMD6, TXNL4A, TUT1, PSMB1, PSMA7, EFR3A, DHX37, RBBP5, PSMD3, RPL27A, DHX15, DDOST, GAB1, XRCC6, EFTUD2,
PCID2, ALG2, SSU72, TNPO3, HSPE1, CDC123, RSL1D1, LARS1, POLA2, ALG1L1P, RPSA, AARS1, SUPT6H, PRIM1, KPNB1, NUP88, RBM39, TOP1, MED20, NUTF2, NIP7, EFL1, MIS12, PRMT1, SF3A1,
MCM6, SNRPD2, SNRNP25, CDC37, VCX, PSMC6, POLR2L, PMPCA, COPS8, DHFR2, TONSL, NXF2, EIF3I, CCT8, CENPW, BUD31, MYB, LSM2, EIF2B4, NUP133, ROCK1, TIMM23, DAD1, RPL18, TRIM37,
MCM5, SCD, WDR43, PSMD2, GPN1, ACTR10, PSMB7, IMP3, CSNK1A1, RPL10A, SMARCA5, NEDD1, PRPF4, THOC5, TOPBP1, SRPRA, CENPE, EIF2B2, PPP1CB, NAA38, DDX39B, SYVN1, PGAM4, H2BC15, NUF2,
RPL7L1, PGD, PCBP1, RPS9, CENPN, NUDC, UBR4, FTH1, TXNL4B, NRDE2, KCMF1, ZPR1, RPS5, NOP16, RPL27, ATP6V1B2, PPP1R10, ATR, SLC4A7, TARS1, RAB10, SMNDC1, BUB3, SPDL1, ELMOD2,
PSMC5, VCY, TTC27, PSMC3, RACGAP1, PFN1, CFAP298, CENATAC, DDB1, MASTL, PRPF8, UMPS, TUBA1B, NCAPG2, PPIL4, SNRNP35, UPF2, EIF3D, IGBP1, RACK1, SEC13, MTBP, KRR1, MIB1, SPIN2A,
COPS6, RUVBL1, EEF1A1, ADSL, NIFK, TTC1, RIOK1, ISCU, PFAS, COPZ1, PSMD13, UTP15, YAP1, AHCTF1, RABGGTB, EIF2B5, XPO1, 729574, CDCA3, BCAS2, NCBP2, USP5, CCDC152, KARS1, KIN,
RPS24, PSMA5, HIRA, POLR1B, QARS1, GET3, SF3B2, PDCD7, FARSA, KRTAP5-11, RPL23A, HAUS3, SHOC2, PFDN1, SUPV3L1, PRAMEF6, TUBA1C, TRMT112, KRTAP4-11, YKT6, RFC4, KAT8, CTR9, GARS1, TSG101,
ATP6V1E1, H2AC15, CPSF2, UBB, ANAPC1, DDX59, TRIM49D1, RTF2, SIN3A, AAMP, RPL4, ZRSR2, HCFC1, SMC3, ELL, PMF1, ZMAT2, VDAC1, POLR3B, TBCB, H2BC11, SAP30BP, WDR82, CNOT3, EIF4A1,
MYC, TERF1, FARSB, ORC1, EXOSC6, TARDBP, YJU2, CCNB1, PAM16, RPL14, TAF13, TRNT1, ANKLE2, SNUPN, TCOF1, SOD1, RPS16, SFPQ, PRPF38B, STAM, DDX18, VPS37A, TAF6, LSM11, TCEAL7,
NCAPH, THOC3, POLD2, RPS27A, PCGF1, KIF14, SMC1A, FKBP1A, GOSR2, RPS2, CDK9, CDC5L, POLR3G, CFAP20, EEF2, DDX21, VARS1, DET1, BRF2, HNRNPL, NFYC, RPS6, POLE2, H2BC6, ADSS2,
PSMG4, INTS4, SMAD7, CAPZB, KANSL3, SLC5A3, LONP1, GNL3, EPRS1, RPL12, IPO7, PPP4R2, DCTN5, CCT7, SRSF11, DHX8, TIPIN, ANLN, SF3A2, GRPEL1, ZNHIT2, GTF3C2, TLK2, RAD21, EIF2S2,
UBE2H, MVD, CTCF, PCYT1A, DDX10, RNPS1, PLGLB2, TUBB4B, CIAO3, CDC73, UBTF, SNAPC1, CSNK2B, HARS1, FBXO5, RNMT, GART, HMGN2, CNOT7, SBNO1, RPF2, MT1E, MDN1, CCNH, STXBP3,
COPE, NUP214, ATP6AP1, GET1, H2BC13, CDX2, PRPF40A, FBXW11, MED28, TAF1B, POLR1C, LCE2A, RPF1, SMC6, PSMD4, BUD23, ETF1, PFDN2, H3C13, EIF3G, UBE2V1, UTP11, SRSF7, SSRP1, TTC7A,
ATP6V1D, ARMC7, WDR74, POLR2E, RRAGC, POLR3A, PMF1-BGLAP, DIMT1, NAPA, PKMYT1, SSX4, PIK3CA, CLTC, DHPS, RABGGTA, ATP1A1, DDX20, UBE2C, RPS13, RFC5, PRAMEF5, SCFD1, MED22, STN1, WDR70,
NOP58, GMPPB, ANAPC2, CDK7, NSL1, DSTN, VPS28, TRIB1, ANAPC4, UQCRFS1, ATP6V1G1, CXXC1, DCTN2, FTSJ3, HIBCH, DNAJC17, DDX47, RRM2, TRPM7, RMI1, HAUS1, PLRG1, LCE1F, KMT5B, ACTL6A,
HSBP1, SRFBP1, INS, RPS4X, MBTPS1, TBL1XR1, CPSF6, UFD1, DDX41, GOLGA6A, ZNF207, NCAPH2, SMAD4, SNW1, SART3, PPP1R8, TRAPPC8, SETD1A, UTP20, NRF1, DEFB128, TIMELESS, THAP5, DMAP1, INTS15,
H3C15, GPN3, EIF2S1, CDC26, TUBGCP2, TUBB8, MTREX, TAF1C, ECT2, MFN1, GBF1, ESS2, VIRMA, DDA1, RFT1, CIAO2B, ARF4, IST1, SF3B4, PPP1R7, HSP90B1, CHD4, SUZ12, C11orf58, NUBP1,
STX18, TMEM258, UBA1, HSPD1, LCE1A, MTOR, RPS25, RPL7A, COPS4, CENPC, RPS14, MED31, DHX16, ATP5PD, MUC20, NXT1, BUB1, EZH2, PWP2, RFC3, DYNC1H1, TAF1A, PPP1CA, UBA5, KRTAP5-6,
EIF2S3, GTF2H2, MARCHF5, NOP14, DCTN4, CIT, RAD1, GNL2, PABPC1, MED27, IL18, TAF1D, PPP1R11, BUB1B, TMEM167A, SMC2, HGS, NRBF2, RPLP0, PSMA4, TBCD, PREB, KRT86, GEMIN5, NASP,
EIF4E, RBBP6, AQR, TFIP11, CHAF1A, DDX54, MEPE, MAX, TXNDC9, BCLAF1, SNX6, LTV1, ARPC3, NDUFS5, USP7, ZWINT, EXOSC9, WARS1, MRPS21, PISD, INTS7, PDCD11, ACTR1A, SRSF2, CYCS,
RPL22, YAE1, PSMD1, TUBGCP5, MPHOSPH10, ZBTB17, SDHB, NPLOC4, RBBP8, EXOSC3, AKR1B15, RBM24, TH, UTP4, RRP9, CSTA, MCM10, RNPC3, XCL1, PPIL2, PRPF3, PRKAG1, ZNF407, RBMXL1, AKIRIN2,
PWP1, CENPL, RPAIN, PSMC1, ZNG1A, SCYL1, GTF2A1, APOBEC4, UPF1, RGS13, ATF2, OLA1, TMA16, CHMP2A, TRAPPC2, BPTF, LUC7L3, CCT5, MCL1, RAF1, SAE1, RWDD4, LIN9, EGFR, RPN2,
USP17L10, RCC1, ZNF285, ANAPC5, DEXI, U2SURP, EIF1, AGAP6, MED4, TIMM13, PRPF6, PSMG3, SLC9B1, SNRNP70, VN1R1, POLR1H, CDCA8, RNGTT, POM121C, NUP107, NXF1, WDR12, RBM8A, ZC3H8, PYROXD1,
RPL35, FIP1L1, NUP205, CCDC73, RRP12, METTL14, POLR2M, SLC25A3, EIF3H, POP5, ATP6V1C1, EXOSC2, RIOK2, SYMPK, IMPDH2, CHAF1B, NAPG, CHORDC1, SPRTN, KRTAP9-4, TRIM64B, MRPL35, RNF20, ERCC2, HAUS4,
PIGY, WBP11, ARHGEF35, HEATR1, BRF1, ZNF382, MZT1, MCRS1, AHCYL1, LIN28B, KNL1, ACACA, TSLIG1, LARP1B, SUPT5H, CHD8, CEP192, INTS8, PAK1IP1, UBE2K, CMPK1, RNF113A, LCE2D, FMC1-LUC7L2, SRRT,
UFC1, DCLRE1B, ARL4A, RAD17, AFG3L2, THOC1, KCNC1, U2AF1, NUCB2, WDR36, POLR3F, CTNNB1, TRIAP1, GCNT3, TRRAP, SEH1L, TMED2, SLC35A2, ARMCX6, H2AC16, PPP4C, ST13, FAM91A1, CCDC59, AATF,
DMRTC1B, DBF4, MCM3AP, NCAPD3, LSM10, IPO11, PSMB5, NDUFAF1, ASCL2, CD86, NUCLEOLIN, CDK4, SNAPC4, TRAPPC5, NOP2, SON, RAD51, INTS3, PTBP1, RCL1, RPL13A, MMS22L, NDUFV2, DEFB108B, ZNG1C,
PPAN, ELOB, EIF3E, RAE1, NUP98, POLR3K, CDC42, STK40, RPP38, RHOQ, HMGCR, TCERG1, RPL38, HMGN5, COX7C, ACVR2A, NMD3, DHODH, NDC80, DDX46, CDC6, SNRPB, CSNK2A1, SPDYE1, MED30,
SACM1L, CACTIN, PTMA, FAAP24, PPP1R2, RAC1, NOL6, PELO, QRSL1, KANSL2, RARS1, ZNF559, PRAMEF7, VCX2, COXFA4, AGAP7P, RASA4, ASF1A, POTEF, MRPL34, EEF1B2, DEFB125, HAUS5, RPL35A, HGF,
UTP18, PTGES3, H2AJ, PNMA6A, PCMTD2, PPP3CB, GTF2E1, STX5, BANP, PSMD7, GGPS1, SEL1L, PHYHD1, KRTAP5-8, KCTD9, NVL, EIF3C, PIK3C2A, UBA6, PABPN1, ZNF765, YPEL5, SMG5, SUCNR1, UBE2D2,
EWSR1, SSR3, WDR3, CEP55, RAD9B, RFC2, SMARCB1, SRRM1, SKA2, NME2, NRBP1, KMT2D, MED7, AP1S2, UBE2A, FAR2, TPT1, PPAT, ITGB3BP, KAT7, EGR2, ELOVL4, LCE5A, RPS6KB1, PNO1,
DUXA, EIF3M, GNPNAT1, BNIP3, ACTG1, ZNF436, POLR2I, MEPCE, TMSB15A, ATP5F1D, ELF1, AGL, NAT10, LIN52, NOL7, H3-4, MT1B, TBCA, ALG6, U2AF2, MRPL51, GPKOW, BIVM, RRP1, BCAP29,
UTP6, PTPN23, GNL3L, ABCF1, DCTN6, MRTO4, DMRTC1, CIMAP3, WASL, GUK1, HNRNPC, SPMIP10, PDCD6IP, ORC4, KAT2A, DEPDC4, ATXN10, IL7, ADI1, UBAP1, POTEI, ATP6AP2, CHCHD4, NOL10, RNF24,
VPS18, POLE, KRTAP5-3, INTS5, TBC1D10C, MCM4, BBS5, XRCC4, BAMBI, WDR5, SDHAF2, SKA1, GLRX, PDZD4, CLNS1A, VPS35, EED, EIF6, APCS, BOLA3, KDM1A, GTF2H2C, RRS1, ZNF468, FAM32A,
SDHD, CCDC181, ATP5F1B, F8A3, MTRF1, SUMO1, MCM3, TFRC, NUDCD3, XRCC5, SPOUT1, NPHP3, RTF1, MRPL46, CES1, PPP1R42, ATP6V1H, NDUFB3, EIF4E2, PRDX3, MED21, EIF4G1, BMS1, EIF4G2, H2BC18,
TUBGCP3, NSMCE4A, ZNF69, INTS13, GKAP1, NUP85, SOS1, CHMP7, TTF1, CMTR1, ZNF763, COG3, TAF6L, EXOC3, CFHR3, PUM3, SNAPC2, PTTG1, TMPRSS15, LMO7DN, UXS1, RPE, H2AC17, TOMM20, RPL26L1,
KIAA2013, VPS26A, NUP155, RBM25, SUGP1, GPS1, ATP6V0B, LAMB4, ANAPC11, NOB1, NKAP, DBR1, MED17, CYP2A7, THAP3, VMP1, NOP56, SLC25A38, SUCLA2, KRTAP9-6, HAUS6, ZNF335, RRP7A, POLR1A, FPGS,
MCPH1, BMI1, GTF3C4, ARPC1A, SLC7A1, WDR18, ZNF705D, PCBP2, VHL, ZNF429, NDUFAF4, SMARCE1, SSX1, MRPS6, TRAM1L1, IRF2BP2, MST1, EEF1E1, RMP24, SKA3, NT5C3A, TOMM22, PSMG1, DCTN3, BYSL,
TLK1, ZNF480, CENPA, TUBGCP6, NOL12, ADAMTS3, EXOSC7, NXF3, NUP54, DGCR8, CCSER1, HYOU1, POC1A, ATP5PB, ZBTB7B, EIF5, C14orf39, SLBP, HLA-DRB1, RPL28, TFEC, TCP1, DSCR4, CIAO2A, SCG5,
ALG11, TIMM9, BTRC, RIT1, GLRX5, GTF2F2, YEATS4, SMG6, SUPT20H, TUBD1, MT1A, DDX24, WAC, NRP1, MED18, TRAPPC1, MIOS, KIFBP, TCP11X2, FRMD1, COP1, PES1, SRCAP, ZNF781, DDX5,
IMP4, NEFM, ATP5MG, NUP37, INO80B, GTF2H1, SATB1, RTRAF

Screen: Cell-essential genes in DiFi
Genes with a Scaled Bayesian Factor (BF) greater than 0 were identified as fitness genes (hits) for this cell line in this CRISPR screen. The modified BAGEL analysis computed gene-level BFs by the sgRNAs by averaging them instead of summing them. A 5% FDR threshold was used.
Cells: DiFi (Colorectal Cancer Cell Line)
Setup: Timecourse, 14 Days
Phenotype: cell proliferation
